Organism: Homo sapiens
Source: Enrichr library LINCS L1000 Chem Pert
Set type: genes differentially expressed after treatment with a drug or compound
Resource: https://clue.io/

Up-regulated or higher (117):
- ABR (ABR activator of RhoGEF and GTPase)
- ACAA2 (acetyl-CoA acyltransferase 2)
- ACTB (actin beta)
- ADAM23 (ADAM metallopeptidase domain 23)
- ADAMTS7 (ADAM metallopeptidase with thrombospondin type 1 motif 7)
- ADH5 (alcohol dehydrogenase 5 (class III), chi polypeptide)
- AGRN (agrin)
- ALDH7A1 (aldehyde dehydrogenase 7 family member A1)
- ALDOB (aldolase, fructose-bisphosphate B)
- ALOX5AP (arachidonate 5-lipoxygenase activating protein)
- ANKRA2 (ankyrin repeat family A member 2)
- ANKRD12 (ankyrin repeat domain 12)
- APLNR (apelin receptor)
- APOC1 (apolipoprotein C1)
- AQP1 (aquaporin 1 (Colton blood group))
- ARHGAP28 (Rho GTPase activating protein 28)
- ARMH3 (armadillo like helical domain containing 3)
- ARSD (arylsulfatase D)
- ART1 (ADP-ribosyltransferase 1)
- ATP6V0A1 (ATPase H+ transporting V0 subunit a1)
- AURKB (aurora kinase B)
- BHLHE40 (basic helix-loop-helix family member e40)
- BICD2 (BICD cargo adaptor 2)
- BIN3-IT1 (BIN3 intronic transcript 1)
- BIRC2 (baculoviral IAP repeat containing 2)
- BTD (biotinidase)
- C1orf35 (chromosome 1 open reading frame 35)
- CA4 (carbonic anhydrase 4)
- CAD (carbamoyl-phosphate synthetase 2, aspartate transcarbamylase, and dihydroorotase)
- CALU (calumenin)
- CAPG (capping actin protein, gelsolin like)
- CARMIL1 (capping protein regulator and myosin 1 linker 1)
- CBX8 (chromobox 8)
- CCDC91 (coiled-coil domain containing 91)
- CCL8 (C-C motif chemokine ligand 8)
- CD3E (CD3 epsilon subunit of T-cell receptor complex)
- CD80 (CD80 molecule)
- CIAPIN1 (cytokine induced apoptosis inhibitor 1)
- CILP (cartilage intermediate layer protein)
- CLASP2 (cytoplasmic linker associated protein 2)
- CLCN7 (Cl-/H+ antiporter 7)
- CMAS (cytidine monophosphate N-acetylneuraminic acid synthetase)
- COL4A3 (collagen type IV alpha 3 chain)
- COPS7B (COP9 signalosome subunit 7B)
- COPS8 (COP9 signalosome subunit 8)
- CPNE6 (copine 6)
- CPOX (coproporphyrinogen oxidase)
- CPS1 (carbamoyl-phosphate synthase 1)
- CTRL (chymotrypsin like)
- CTSE (cathepsin E)
- DIPK1A (divergent protein kinase domain 1A)
- DKK3 (dickkopf Wnt signaling pathway inhibitor 3)
- DNAH3 (dynein axonemal heavy chain 3)
- DNMT1 (DNA methyltransferase 1)
- DPT (dermatopontin)
- DSG2 (desmoglein 2)
- DUSP7 (dual specificity phosphatase 7)
- ECPAS (Ecm29 proteasome adaptor and scaffold)
- ENDOU (endonuclease, poly(U) specific)
- ETV2 (ETS variant transcription factor 2)
- FRMPD4 (FERM and PDZ domain containing 4)
- FRS2 (fibroblast growth factor receptor substrate 2)
- GCLC (glutamate-cysteine ligase catalytic subunit)
- GRIN1 (glutamate ionotropic receptor NMDA type subunit 1)
- GTF2E2 (general transcription factor IIE subunit 2)
- GYS1 (glycogen synthase 1)
- HDAC6 (histone deacetylase 6)
- HIC2 (HIC ZBTB transcriptional repressor 2)
- HNRNPH2 (heterogeneous nuclear ribonucleoprotein H2)
- HUS1 (HUS1 checkpoint clamp component)
- IFT122 (intraflagellar transport 122)
- IFT74 (intraflagellar transport 74)
- IGHM (immunoglobulin heavy constant mu)
- IL12A (interleukin 12A)
- IMPDH1 (inosine monophosphate dehydrogenase 1)
- ITPR1 (inositol 1,4,5-trisphosphate receptor type 1)
- JPT2 (Jupiter microtubule associated homolog 2)
- KCNJ16 (potassium inwardly rectifying channel subfamily J member 16)
- KCNK5 (potassium two pore domain channel subfamily K member 5)
- KDM3A (lysine demethylase 3A)
- KRT5 (keratin 5)
- LDAH (lipid droplet associated hydrolase)
- LHCGR (luteinizing hormone/choriogonadotropin receptor)
- MAP7D1 (MAP7 domain containing 1)
- MAPKBP1 (mitogen-activated protein kinase binding protein 1)
- MPP3 (MAGUK p55 scaffold protein 3)
- MPZL1 (myelin protein zero like 1)
- MVB12B (multivesicular body subunit 12B)
- NAXD (NAD(P)HX dehydratase)
- NOTCH1 (notch receptor 1)
- NOX1 (NADPH oxidase 1)
- NPAS2 (neuronal PAS domain protein 2)
- NPRL2 (NPR2 like, GATOR1 complex subunit)
- NR3C1 (nuclear receptor subfamily 3 group C member 1)
- NUDT21 (nudix hydrolase 21)
- OGFRL1 (opioid growth factor receptor like 1)
- OXA1L (OXA1L mitochondrial inner membrane insertase)
- PLEKHH3 (pleckstrin homology, MyTH4 and FERM domain containing H3)
- PPP1CA (protein phosphatase 1 catalytic subunit alpha)
- PTPRF (protein tyrosine phosphatase receptor type F)
- PYY (peptide YY)
- SYTL2 (synaptotagmin like 2)
- TAF4 (TATA-box binding protein associated factor 4)
- TAF6 (TATA-box binding protein associated factor 6)
- TBC1D1 (TBC1 domain family member 1)
- TRIM13 (tripartite motif containing 13)
- TRPM3 (transient receptor potential cation channel subfamily M member 3)
- TUBB6 (tubulin beta 6 class V)
- XBP1 (X-box binding protein 1)
- XK (X-linked Kx blood group antigen, Kell and VPS13A binding protein)
- XRCC4 (X-ray repair cross complementing 4)
- ZCCHC24 (zinc finger CCHC-type containing 24)
- ZNF132 (zinc finger protein 132)
- ZWILCH (zwilch kinetochore protein)
- ZWINT (ZW10 interacting kinetochore protein)
- ZXDB (zinc finger X-linked duplicated B)
- ZXDC (ZXD family zinc finger C)

Down-regulated or lower (65):
ATF4, ATP5PO, ATXN7L1, BAD, CASKIN2, CASP1, CCNH, CDK6, CEBPE, CENPC, CHL1, CPE, CRB1, CTTN, CYP1A1, DDX6, DHDDS, DKC1, DPY19L2P2, EDA, EEF1E1, EML3, FBN1, FERMT1, GDI2,
GOLGB1, HADHB, HAUS6, HMG20B, HOXA10, IGHM, KNOP1, LOX, MBNL1, MLNR, NR3C1, PIP4K2B, PLXNA1, POLR1HASP, RBMS1, RIGI, RPL18, SCARB1, SMNDC1, VPS26C, ZMYM2, ZNF586, ZNF783, ZNF79, ZNF821,
ZNF83, ZNF839, ZNF84, ZNF93, ZNHIT1, ZNHIT2, ZNHIT6, ZNRF4, ZP2, ZPBP, ZRSR2, ZSCAN12, ZSCAN16, ZYX, ZZEF1

Gene list: CPC006 U937 6H-quinacrine dihydrochloride dihydrate-10.0
